Organism: Homo sapiens
Source: DSigDB
Evidence: expression signature from Connectivity Map microarrays

Down in MCF7 cells (20):
- ANKRD11 (ankyrin repeat domain 11)
- C2CD2 (C2 calcium dependent domain containing 2)
- CBFA2T3 (CBFA2/RUNX1 partner transcriptional co-repressor 3)
- CENPA (centromere protein A)
- HMMR (hyaluronan mediated motility receptor)
- KAZN (kazrin, periplakin interacting protein)
- KDM4B (lysine demethylase 4B)
- KLC1 (kinesin light chain 1)
- MYC (MYC proto-oncogene, bHLH transcription factor)
- OVOL2 (ovo like zinc finger 2)
- PATZ1 (POZ/BTB and AT hook containing zinc finger 1)
- PLK1 (polo like kinase 1)
- PPP1R10 (protein phosphatase 1 regulatory subunit 10)
- RSL1D1 (ribosomal L1 domain containing 1)
- SLC19A1 (solute carrier family 19 member 1)
- SLC35F6 (solute carrier family 35 member F6)
- SLC7A11 (solute carrier family 7 member 11)
- SRSF5 (serine and arginine rich splicing factor 5)
- ZBTB14 (zinc finger and BTB domain containing 14)
- ZNF165 (zinc finger protein 165)

Up in MCF7 cells (44):
GADD45A CCNE2 PMAIP1 GUSBP9 CSRP2 ZNF654 SERPINF1 GDF15 POLR2J3 ORAI3 LOC100653061 SESN1 UPK3BL1 ULBP2 GPR87 RNF19B RPL31 C11orf68 FDXR ANKRA2 TP53I3 MDM2 ATM TXNIP HSPA2
ZMAT3 LIF AGGF1 POLR2J2 BTG2 FAS CDKN1A MIR612 FOSL1 TYMS CFDP1 TNFRSF10B ZNF652 GLS2 GINS4 POLR2J4 NEAT1 ZNF337 GUSBP3

Down in PC3 cells (11):
- BRD1 (bromodomain containing 1)
- CXCL1 (C-X-C motif chemokine ligand 1)
- HDAC4 (histone deacetylase 4)
- HIRA (histone cell cycle regulator)
- KDM4B (lysine demethylase 4B)
- PIP5K1A (phosphatidylinositol-4-phosphate 5-kinase type 1 alpha)
- PPP1R10 (protein phosphatase 1 regulatory subunit 10)
- PPP3R1 (protein phosphatase 3 regulatory subunit B, alpha)
- RAD23B (RAD23 nucleotide excision repair protein B)
- RCC1 (regulator of chromosome condensation 1)
- SRSF5 (serine and arginine rich splicing factor 5)

Up in PC3 cells (3):
- CDKN1C (cyclin dependent kinase inhibitor 1C)
- C11orf68 (chromosome 11 open reading frame 68)
- TREX1 (three prime repair exonuclease 1)

Compound: mycophenolic acid
